BRD-K99633092_-666_HEPG2_6.0_h_10.0_um
Homo sapiens, Harmonizome dataset LINCS L1000 CMAP Signatures of Differentially Expressed Genes for Small Molecules

Set type: small molecule perturbation
Association: gene-small molecule associations by differential expression of gene following small molecule perturbation
Measurement: gene expression by L1000 assay

Increased expression (59):
PLPP3 NUPR1 GCLC ADM PMP22 CGRRF1 CD44 TXNRD1 AKR1C1 ALDH3A1 H2BC12L YBX3 ATP1B1 KLHL24 DUSP1 DDIT4 1060P11.3 AQP3 LAPTM4B SLC2A6 C1QA OSER1 BCL3 MMP9 TRIB3
NRCAM HSPA1A SPRR3 IGHM FZD6 DUSP5 TSKU RUBCNL PLK2 CD163 SPRR1A VEGFA SOWAHC CA12 MUC5B NOL3 H2BC12 HMOX1 SFN TLE1 H1-2 SPRR2B SLC7A11 EFNA1 C1QB
CA2 WNT5A AKR1C2 C1S TPD52 CD24 ME1 FOSL1 KRT6A

Decreased expression (49):
PEBP1 VNN1 MARCKSL1 AGTR1 CXCL12 IL17RB ACTA2 CYP3A5 THBS2 ALDOB RELN TCN1 GMDS ABAT TLR4 DKK1 DHRS2 POSTN TFF1 SORL1 DPT CYBA C7 ADD3 AMBP
TMPRSS3 TGFBR3 CIRBP GPX3 SERPIND1 IL33 GLDC RBP4 SRPX APOC3 PDZK1 TMT1A UBE2C FARP1 TJP2 LEPR PAH ITM2A PTGIS SORD DCXR TF SCGB2A2 ACAA1
